# LJP005 HS578T 3H-NVP-BEZ235-3.33

Organism: Homo sapiens
Source: Enrichr library LINCS L1000 Chem Pert
Set type: genes differentially expressed after treatment with a drug or compound
Resource: https://clue.io/

Up-regulated or higher (46):
- CDKN1C (cyclin dependent kinase inhibitor 1C)
- HBP1 (HMG-box transcription factor 1)
- EGR1 (early growth response 1)
- KLF6 (KLF transcription factor 6)
- AQP3 (aquaporin 3 (Gill blood group))
- IGFBP2 (insulin like growth factor binding protein 2)
- RIOK3 (RIO kinase 3)
- CROCCP2 (CROCC pseudogene 2)
- ASAP1 (ArfGAP with SH3 domain, ankyrin repeat and PH domain 1)
- FOXC1 (forkhead box C1)
- NEAT1 (nuclear paraspeckle assembly transcript 1)
- FXYD3 (FXYD domain containing ion transport regulator 3)
- CDH11 (cadherin 11)
- SOX4 (SRY-box transcription factor 4)
- STX1A (syntaxin 1A)
- PTCH1 (patched 1)
- MCOLN1 (mucolipin TRP cation channel 1)
- ZNF451 (zinc finger protein 451)
- CBLB (Cbl proto-oncogene B)
- DUSP6 (dual specificity phosphatase 6)
- ZFAND5 (zinc finger AN1-type containing 5)
- CHGB (chromogranin B)
- TCN1 (transcobalamin 1)
- MDK (midkine)
- ZNF292 (zinc finger protein 292)
- CXCL5 (C-X-C motif chemokine ligand 5)
- ZNF586 (zinc finger protein 586)
- PILRB (paired immunoglobin like type 2 receptor beta)
- PEG10 (paternally expressed 10)
- NOTCH2NLA (notch 2 N-terminal like A)
- AKR1B1 (aldo-keto reductase family 1 member B)
- TFPI (tissue factor pathway inhibitor)
- KYNU (kynureninase)
- MAMLD1 (mastermind like domain containing 1)
- CFD (complement factor D)
- EEF1A2 (eukaryotic translation elongation factor 1 alpha 2)
- PDGFRA (platelet derived growth factor receptor alpha)
- TAF1D (TATA-box binding protein associated factor, RNA polymerase I subunit D)
- JUN (Jun proto-oncogene, AP-1 transcription factor subunit)
- SMAD3 (SMAD family member 3)
- NRGN (neurogranin)
- GPC4 (glypican 4)
- SLC25A16 (solute carrier family 25 member 16)
- FST (follistatin)
- CXCL8 (C-X-C motif chemokine ligand 8)
- KLF4 (KLF transcription factor 4)

Down-regulated or lower (32):
BCHE, C1QB, CA12, CANT1, CCL19, CCND2, CDC25A, COXFA4L2, CTSH, CXCL10, CXCL11, CXCL9, DDIT4, GBP1, GUCY1A1, HSPA1A, IL1R2, KPNA2, LSM5, LYZ, PCP4, PFN2, PLXNC1, PPP1R3C, PSMD10,
SORBS1, SPOCK2, TMEM14B, TMEM176B, TPD52L1, TSPAN13, WARS1
